# CLEC4D

Organism: Homo sapiens
Source: Harmonizome dataset LINCS L1000 CMAP CRISPR Knockout Consensus Signatures
Set type: gene perturbation
Association: gene-gene associations by differential expression of gene A following perturbation of gene B
Measurement: gene expression by L1000 assay

C-type lectin domain family 4 member D (NCBI Entrez Gene Database, 338339)

Increased expression (250):
GNAS, CXCL12, L1CAM, CA2, IFI27, RGS5, DLK1, TFRC, CHGB, DKK1, CRABP1, FHL1, ISG15, GOLGA8A, LMO2, MX1, AREG, MKNK2, THBS2, BEX1, GREB1, IFIT1, COG7, PSMA7, EIF2S3,
LRRFIP1, HSPB8, DAXX, HBB, IFI44L, PEG3, OLFM1, KLF6, CXCL14, THBD, INSR, SLCO3A1, MYO1B, ASAP1, RET, GSTM3, NPTX2, MEN1, CPE, PADI2, SDC1, RBMS1, PROM1, STOM, CAMK2N1,
SDC2, EFHD1, ADAT1, KRT8, FKBP5, AQP1, ACKR3, JPT2, IFIT3, EMP2, PTHLH, PKD1P1, PLK1, CDH1, XPO7, LITAF, NPIPB3, XIC, TAP1, H2AZ2, KLF7, C7, PLIN2, CADM1, SFRP1,
ITIH5, EDN3, SP110, IGSF3, LAMP3, KRT23, TPBG, RSAD2, NEBL, IFI6, PCLO, KRT13, ZC3HAV1, PPP1R16B, FABP4, EEF1A2, ROBO1, MAB21L2, SOX11, KRT19, ANXA1, F3, SNX13, LSM5, CLCA4,
TRIM14, HSPD1, SLC6A14, GABRE, MAFG, FGFR2, TSPYL5, NOLC1, HSPA1A, TFPI2, CTSC, HEY1, LDB3, ITGA2, CARHSP1, CELSR2, HMBOX1, LIMCH1, MCL1, NPY1R, CYB5R2, EIF5A, S100A10, SPRR3, ADGRG6,
TRIM22, ASAP2, HSPA5, HSP90AB1, TMEM204, DEFB1, OAS3, GNA13, CEACAM1, GPR87, NCOA3, MGLL, IVNS1ABP, SORL1, MFAP5, FRZB, HYOU1, HERC6, ALCAM, TFF1, PACSIN3, BFAR, BAX, IDH2, FNBP1,
S100A7, RIMBP2, HAL, MTUS1, PBX3, ALDOA, ANXA3, TMBIM6, CAPN3, RASA4, CD40, KCNJ16, PEG10, ST3GAL6, MYBL2, PPBP, LDLR, INA, SEZ6L2, STAT1, BST2, IFITM1, LGALS13, RAPGEF5, ITGB3,
HYAL1, LY6E, PLCB4, COL15A1, GNG11, NCAM1, CAST, ELAVL4, PSCA, CSE1L, ASCL1, ZNF721, DDB2, STMN2, MALT1, ELOVL2, IFI44, CLTB, CYP4B1, CALD1, LY6D, TFDP1, RAB21, MAT2A, RASSF2,
CX3CL1, CES1, CALML5, RNASET2, INHBB, HERC5, SQLE, PRNP, KIFC1, CFD, NFATC3, ARHGEF4, HACD3, CPS1, EPRS1, EXOC5, CD200, MYBL1, MAN1A1, NPIPA1, DIO1, HCRT, VIP, NDE1, HPD,
RNF19A, CXCR4, DNAJA3, PLLP, SEC62, COLEC11, ABCG2, PDIA3, HSPH1, ARHGEF40, ITGA6, NELL2, ARNT2, WFDC1, IGSF1, KARS1, PDE4B, MPZL2, ATAD2, LYZ, PRR11, HSPA4, DBH, COL4A3, TFAP2C

Decreased expression (249):
TPSAB1, SSBP2, ENC1, EFNB2, LTF, KRAS, COPS7A, PLBD1, NAV3, CXCL3, LCN2, PMP22, LEF1, CCL20, KDELR3, MYB, SLC1A3, GALNT1, CD320, H2BC12, JCHAIN, WDR7, NOTCH2, NAMPT, PGGHG,
MZB1, SCG5, SMYD3, TNFAIP8, AKR1C3, CSRP3, RPS5, FCER1G, ALOX5, CEBPA, CHI3L1, ABCC4, ALOX5AP, UAP1, KDM5D, TRIB2, BMP4, RPS4Y1, TIMM22, CXCL8, MAGED1, CXCL2, CASP10, NSMF, BIN1,
GCLC, NAT1, PDP1, SERPINE2, GOLIM4, AGAP1, ELN, DNMBP, MED13, TLK2, ECI2, FPR1, NMT2, TMEM14A, SGMS1, CD9, PIN1, EMP3, DDAH1, MRPS30, RELB, SERPINF1, AMDHD2, NPC2, ICAM2,
GOLPH3L, KDM5A, STEAP1, CTH, PPIC, ALG6, SKIC3, PRDX4, TUBB2A, CDK8, ING3, LOXL1, CAMKK2, SEC24A, LTBP2, PHACTR2, PKIG, ELOVL5, NBL1, GSTA4, CD14, TIPRL, AGR2, CD69, MS4A6A,
ZEB1, TMEM158, TEFM, AGO3, JUNB, CTSK, TPI1, RXRA, CRYL1, BMI1, ASNS, TYMS, MRPL12, SLC7A8, DUSP2, GSAP, LRBA, CLCN3, CHAC1, RNASE1, TOM1, TNFRSF17, COA3, SDHAF3, NFAT5,
CPB1, PSMD3, ABCD3, SUCO, BIK, KLK11, CDK19, SIRT3, STK38L, EIF1AY, SFRP4, GFPT2, PDGFC, TMPRSS2, UBL3, KCTD12, FKBP11, FCGR2B, KIF5B, ARHGEF12, TMPRSS4, TMEM267, ACTL6A, PLD3, MPC2,
ATP13A3, GALNT7, LRRC15, BATF3, IQGAP2, LYRM4, GFAP, PITX3, RHOB, DUSP14, EPHB6, SELENOF, ARFIP1, TIMP4, P4HTM, BLVRB, TMEM165, RGL1, ITGAM, RIT1, TSPAN12, MYO6, DPM3, AKR7A2, COMP,
NAA15, POP4, RRP15, KMT5B, PDE4A, NREP, COLEC12, CHIC2, RCHY1, PTP4A3, AP5M1, COL5A2, C5orf22, APOC1, TPST2, RPA3, ACACA, PMM1, IPCEF1, RHOBTB3, ADARB1, TRIO, DRC9, TOB2, FAM117A,
HLA-DPA1, MGAT2, SPON1, CREB1, DACH1, MAMLD1, FBLN1, MFHAS1, ATP6V0E2, CCND2, TARS1, REG1A, DCTN3, PSPH, HPSE, MAD1L1, TFAM, NKX3-1, STAB1, AKR1B1, CYP1B1, RESF1, BRIX1, COMMD3, PTPRD,
PTN, CRYM, RASA1, DNAJB14, HOXB2, MLPH, TNFAIP6, AQP9, NSL1, ALDH3A2, KDELR2, NEO1, PRF1, EZH2, NOTCH2NLA, ABHD14A, VCAM1, BNIP3, RP2, SEH1L, SATB2, LSR, TBL2, CPSF4

Link: https://ncbi.nlm.nih.gov/gene/338339
